Organism: Mus musculus
Source: Enrichr library HDSigDB Mouse 2021
Set type: gene signatures collected for Huntington's disease research
Resource: https://www.hdinhd.org/

Genes (438):
Abca1 Abhd3 Abr Acap3 Acot11 Acsl1 Aff1 Agap1 Agap3 Ahnak Akap13 Akt3 Alcam Anapc16 Ankrd11 Anp32a Ap2a2 Apoc1 Arhgap15 Arhgap24 Arhgap5 Arid1b Arid3a Arid4b Arrb1
Arrb2 Asah1 Ash1l Atg7 Atp1b3 Atxn1 Axl Bag3 Banp Bbx Bcl2 Bmpr2 Bnc2 Bnip3l Brd4 Cables1 Cadm1 Cadm2 Calcoco2 Camk1d Ccnd3 Ccny Cdk19 Celf2 Cemip2
Cerk Cers4 Cers6 Cflar Chst15 Ciita Clasp1 Clec16a Clip2 Clk1 Clmn Cmip Cmklr1 Cmtm7 Col19a1 Cpeb3 Cpm Crebbp Crebrf Crk Csgalnact1 Csmd1 Ctbp2 Ctnna3 Ctsb
Ctsz Cttnbp2 Cux1 Cyp27a1 Cyth1 Dab2ip Dennd1a Dennd5a Dhfr Dhrsx Disc1 Dnajb1 Dnajb2 Dnajb6 Dnajc5 Dnm2 Dnm3 Dock1 Dock4 Dock5 Dpp10 Dpyd Dram1 Dst Dtna
Dusp10 Dusp16 Edil3 Elf2 Ell2 Elmo1 Epb41l3 Erbin Erc1 Ergic1 Ezr Fam110b Fam13a Fam193a Farp1 Fbxl20 Fbxo42 Fcho1 Fcho2 Fgd4 Fhit Fkbp5 Fli1 Flot2 Fmn1
Fmnl1 Fnbp1 Fndc3a Fndc3b Fosl2 Foxo3 Foxp1 Frmd4b Frmd5 Fryl Fxr1 Gab1 Gab2 Galnt2 Gatad2b Gbe1 Gfap Glg1 Gna12 Gna13 Gnai2 Gpbp1 Gpnmb Gramd1b Gramd4
Grk3 Grn Gse1 Gtf2ird1 Gykl1 Herc4 Hif1a Hip1 Hipk2 Hk1 Hsp90aa1 Hsp90ab1 Hspa4 Hspb1 Hsph1 Igf1r Il1rapl1 Immp2l Inf2 Ino80d Insr Iqgap1 Iqgap2 Irak3 Irs2
Itpkb Itpr1 Itsn1 Jade2 Jarid2 Jdp2 Kansl1 Kdm2a Kdm4b Khdrbs1 Kif13a Kif16b Kif1b Klhl24 Klhl6 Kynu Laptm5 Lasp1 Ldlrad3 Ldlrad4 Leng8 Limd1 Lingo1 Litaf Lpp
Lrrfip1 Lrrk2 Mad1l1 Magi1 Magi2 Malt1 Maml2 Man2a1 Map3k3 Map7 Mapk14 Mb21d2 Mbnl1 Mbnl2 Mboat7 Mbp Mctp1 Mgat1 Mib1 Mink1 Mitf Mob3a Mob3b Morc3 Mrps6
Msi2 Msn Msr1 mt-Atp6 mt-Atp8 mt-Co1 mt-Co2 mt-Co3 mt-Cytb mt-Nd1 mt-Nd2 mt-Nd3 mt-Nd4 mt-Nd4l mt-Nd5 Mxi1 Myo1d Myo9b Nampt Ncam2 Ncor2 Ndrg1 Nedd4l Nfat5 Nfatc3
Nfia Nfic Nhsl1 Nol4l Npas3 Npepps Nr6a1 Nsd2 Nufip2 Osbpl3 P4ha1 Pacs1 Padi2 Pafah1b1 Parp8 Parvb Parvg Pcdh9 Pcsk5 Pde1c Pde4a Pde4b Pde4dip Pde8a Pde8b
Pdgfc Pds5a Peak1 Peli1 Per1 Pex5l Pfkfb3 Pfkl Pgk1 Phactr2 Phf20 Phf21a Phlpp1 Pilrb2 Pip4k2a Pitpnc1 Pkm Plcg2 Plcl1 Plekha2 Plxnc1 Ppard Ppp1cb Ppp1r12a Ppp3ca
Pram1 Prdm1 Prex1 Prkag2 Prkcb Prkce Prrc2c Ptges3 Ptk2b Ptprd Ptprf Ptprg Ptprk Ptprm Pxk Qtman Rab1a Rab20 Rab27a Rab31 Ralgapa2 Ranbp3l Rangap1 Rapgef1 Rasgef1b
Rasgrp3 Rassf1 Rassf2 Rbm47 Rere Rgs12 Rhot1 Rin3 Rnf144b Rnf220 Rreb1 Rtn3 Rufy3 Rxra Samd12 Saraf Sdcbp Sdccag8 Serinc5 Sh3bp5 Sh3pxd2b Shmt1 Sik3 Sipa1l1 Sipa1l3
Sla Slc16a10 Slc16a3 Slc26a3 Slc27a6 Slc2a9 Slc30a10 Slc38a2 Slc39a11 Slc43a2 Slc44a1 Slc6a6 Slc7a5 Smarca2 Smarca4 Snca Snx27 Snx29 Snx3 Snx6 Sorcs2 Sorl1 Sort1 Spaca6 Spats2l
Spidr Spon1 Srgap1 Srgn Srpk2 Ssbp2 Ssh2 St18 St3gal1 St3gal2 St7 Stab1 Stard13 Stip1 Sufu Sytl3 Taf15 Tanc2 Taok1 Tbc1d16 Tbc1d5 Tcf25 Tcf4 Tfrc Themis2
Thrb Timp2 Tmcc3 Tmem51 Tmtc2 Tnfaip8 Tnfrsf1b Tnpo1 Tnrc18 Tnrc6b Tra2a Trio Trps1 Tsc22d3 Ttyh3 Txnip Ube2b Ube2r2 Ubxn2b Ugcg Uhrf2 Usp36 Utrn Vti1a Wbp1l
Wipi1 Wnk1 Wwox Xpo1 Ypel2 Zbtb1 Zbtb16 Zbtb20 Zfhx3 Zfp36l2 Zhx2 Zmiz1 Zmynd8

Gene list: Genes Up-Regulated In Microglial Cells Of HD Patients Vs Control PMID32681824
Study: PMID:32681824
